Gene list: Safb Stabilize Partially Phase GSE125037 1
Species: Mus musculus
Database: Enrichr library RNAseq Automatic GEO Signatures Mouse
Study: GSE125037
Set type: genes differentially expressed between conditions of a GEO RNA-seq study

Up-regulated or higher (250):
Abhd17b, Acly, Acsbg1, Adam23, Adamts9, Afp, Agps, Ahnak, Aif1l, Akr1b7, Arhgap11a, Arhgap5, Ascc3, Ass1, Atad2, Atf3, Atp11c, Atp1b1, Atrx, BC025446, Bltp2, Bmf, Bub1b, C1galt1c1, C3,
C4b, Cacna1h, Castor2, Cbx3, Ccdc186, Ccl2, Ccn1, Ccna2, Ccnb1, Cd9, Cdc73, Cdh17, Cdk6, Cebpb, Cenpf, Cep55, Cfb, Cflar, Chd3, Cldn2, Clock, Cmpk1, Cox5a, Cxcl17, Cyb5b,
Dcaf7, Dcp2, Ddit4, Ddx39a, Dusp1, Dusp4, Dusp6, Dynlt3, Edn1, Eef2k, Egln2, Lbp, Ero1a, Fabp5, Fads3, Far1, Fdps, Fgfr3, Foxa3, Galnt7, Gas2l3, Gdf11, Gdpd5, Gm15280, Gm42927,
Gm4631, H1f1, H1f2, H1f4, H1f5, H2ac12, H2ac13, H2ac15, H2ac18, H2ax, H2bc12, H2bc18, H3c1, H3c10, H3c13, H3c15, H3c3, H3c7, H3f3b, H4c12, H4c18, H4c4, H4c6, H4c9, Hipk3,
HIST1H2AP, Hmmr, Hnrnph1, Hp, Hspg2, Hycc1, Hycc2, Icam1, Inhbb, Insig1, Ireb2, Irs2, Itga1, Itga2, Itgav, Itprid2, Junb, Kif11, Kif20a, Kif20b, Kif5b, Kitl, Klf13, Klf6, Krt19,
Krt20, Lamb3, Lamc2, Lbr, Ldlr, Lgals2, Lig3, Lrrfip1, Lrtm2, Lss, Maff, Mki67, Mtmr10, Muc5b, Myo7a, Nbeal1, Nedd4, Nedd9, Neurl1b, Nfat5, Nfkb2, Nid1, Nrbp1, Nuak1, Oga,
Oxct1, Padi2, Pald1, Pbrm1, Pcdh1, Pcsk6, Pcsk9, Pcx, Pdpr, Pds5a, Peg3, Perp, Pgam1, Ggt1, Pgpep1, Phf20l1, Pik3r3, Pim3, Pkm, Plac8, Plod1, Plxnd1, Pnp, Podxl, Pole,
Ppic, Ppl, Ppp1ca, Ppp4r3b, Prc1, Psat1, Ptgs1, Ptprj, Purb, Pycr2, Racgap1, Rap1gap2, Rhob, RP24-560O24.2, Rps6kb1, Scd1, Scd2, Sec13, Sec23a, Seh1l, Selenbp1, Serpina1a, Serpine1, Serpinf2, Setx,
Slc16a12, Slc2a1, Slc35a3, Slc3a1, Slc40a1, Slc5a3, Smc4, Smim10l1, Smtn, Socs3, Sox11, Stab1, Stard4, Strbp, Syne2, Synpo, Tacc3, Tcim, Tent5a, Tfrc, Tgfbr1, Thbs1, Tmem168, Tmem183a, Tmem72,
Tmx3, Tnfaip2, Tnfrsf12a, Tnnt2, Top2a, Tpm4, Traf4, Trf, Trp53inp1, Tspan8, Ttll4, Ucp2, Unc5b, Usp34, Utp14b, Vldlr, Vps13a, Wapl, Wdr7, Wnt10a, Ywhaq, Zbed6, Zdhhc15, Zfp512, Zfp568

Down-regulated or lower (250):
Abca1, Ablim1, Acadm, Acadsb, Acnat1, Aco1, Acox1, Afap1, Afm, Ahcy, Ahcyl2, Ahnak2, Akap12, Alb, Aldh1a1, Aldh1a7, Aldh2, Aldob, Ano1, Antxr2, Anxa6, Anxa7, Aplp2, Arf1, Arhgap36,
Arl4c, Arl5a, Arpin, Arsa, Asah1, Asnsd1, Atad1, Atp6v0a2, Atp6v0e, B2m, B4galt5, Bak1, Basp1, Bpnt1, Btbd2, Cab39, Cald1, Capn2, Carhsp1, Casp7, Cat, Cav1, Ccnd2, Cdh1, Cdh2,
Cfh, Cfi, Cfl1, Clcn3, Clu, Cmas, Cmbl, Cnn2, Colgalt2, Comt, Cpe, Cpq, Ctnna1, Ctsa, Cttn, Cyb5a, Cybb, Cyp2j6, Dipk2a, Crp, Dock8, Dpysl3, Dstn, Dync1li2, Echdc3,
Egfr, Eif4a2, Elovl5, Endod1, Enpp5, Ephx1, Erc1, Evc, Fam107b, Fam171b, Fgfr2, Fjx1, Flna, Fosb, Fzd7, Gabarapl1, Gatad2a, Gdf15, Ggta1, Gm28437, Gm28438, Gm28661, Gm29216, Gna11, Gna12,
Gns, Gpx1, Gsap, Gstm1, Gusb, Gsr, Hexb, Hgsnat, Hipk2, Hmgcs2, Hps1, Hsd17b11, Ifngr1, Il13ra1, Il17rc, Ildr2, Itih2, Josd1, Jpt1, Jund, Kcnab1, Kpnb1, Laptm4b, Lcor, Lgals1,
Lima1, Lpcat3, Lpgat1, Lrp11, Lsr, Lurap1l, Maea, Magi1, Maoa, Maob, Mapkapk2, Marchf2, Mdfic, Me2, Mgst1, Mmp14, Morf4l1, Mrpl34, Mrps33, Msln, Msto1, mt-Co1, mt-Co3, mt-Nd3, Myh9,
Myl12b, Mylk, Myo1e, Myo6, Nacc1, Nacc2, Nipsnap1, Nnt, Notch2, Npnt, Nsa2, Nudt3, Ogdhl, Oxr1, Pafah2, Pamr1, Parva, Pdap1, Pdgfc, Pepd, Phkb, Phyhd1, Pitrm1, Pak1, Pla1a,
Plaat3, Porcn, Ppp1r37, Prkaa1, Prr13, Pter, Ptk2b, Ptprk, Qsox1, Rab12, Ralb, Rbl2, Rbm3, Rida, Rps20, Rtf2, S100a1, Saraf, Scly, Sdc1, Sdc2, Sema3c, Sema3e, Serpinb6b, Serpinb9b,
Sesn3, Set, Spp1, Slc16a1, Slc23a2, Slc30a5, Slc39a11, Slco2a1, Smarca2, Smo, Sorbs2, Xdh, Specc1, Add1, Srp14, Sult1c2, Svil, Tceal9, Tm7sf2, Tm7sf3, Tmbim4, Tmed3, Tmem135, Tmsb10, Tmx4,
Tpm1, Trim35, Tsc22d1, Tspan12, Tuba1a, Txnip, Txnrd1, Ube2h, Ube2i, Ugt2b34, Ugt2b35, Uqcrc1, Uts2b, Vat1, Vim, Vtn, Vwa8, Wbp1l, Wdfy1, Wdr1, Wls, Wwc1, Yap1, Ywhag, Znrf2
